BPTF KO MOUSE GSE48123 CREEDSID GENE 2328 DOWN
Mus musculus (genes given as human orthologs), ChEA3 benchmark signatures

Content: genes that go down after a single transcription factor is knocked out, knocked down or overexpressed (GEO study)

Genes (285):
H19, CENPA, THBS1, FADS1, HNRNPM, RPL3, SMTN, EPHX1, CARHSP1, CAVIN2, RPLP1, ELOVL5, NDN, PDIA3, SRM, EGR1, PDGFA, LRRC15, SSRP1, CCT4, ZYX, TMBIM6, TPST1, RPL28, PHLDA1,
GSPT1, TMEM184B, TRIM28, CDR2, EIF3F, IL33R, CAPN2, TWIST2, SLC25A3, GNG10, HSP90AB1, APPBP2, UBAP2, GARS1, EXT1, HSP90B1, CDKN1C, CENPT, LURAP1L, DDAH1, DYNLT3, MRPL17, RPL36AL, TMSB10, PRR13,
TMEM200B, CTTNBP2NL, PDLIM1, EIF3L, ARPC5, STT3B, MAGED1, IFITM2, CDKN1A, RPS12, CALM3, HP1BP3, WDR6, EIF5, ITGA5, APRT, GLG1, PLPP2, PALLD, ACTA1, ATP1A1, SIVA1, RPLP2, SRSF9, PPP1CA,
ACLY, FKBP1A, COL1A1, GNAI2, GNB2, SLC25A5, YWHAZ, ILK, RPS5, CLPTM1L, PPA1, HMGA1, TNFAIP1, SPP1, SERINC1, CYB5B, RNF44, CD248, DSTN, P4HB, SEC13, CTSB, YBX1, CDV3, COL6A1,
LRP10, MLF2, G3BP1, CDC42BPB, PLEKHO2, CYTH3, TRIOBP, IGFBP5, RNF187, CCT6A, IGF2BP2, H2AC13, CRTAP, ERRFI1, ACTN4, GSN, PSME3, SENP3, ODC1, COPZ2, DMPK, LDB1, DNTTIP1, TUBA1B, UBA1,
LSM4, EEF1A1, MIF, DDX54, TEAD2, EIF3G, SH3BGRL3, FBLIM1, ALYREF, MAP2K3, ABHD17A, ANXA6, MT-ND4, CBFB, CCN2, BAG1, CCND3, VEGFB, NMT1, TPBG, LMNA, STIP1, SRSF2, HDGF, EIF3I,
ADGRA3, H2AZ1, SERPINF1, HNRNPAB, GLIPR2, MAPRE1, EEF2, KLHDC2, GJA1, HMGN1, WBP1L, ARHGDIB, RAB32, SAV1, NME4, CCL7, PCYOX1, SF3B2, DNAJB1, RAB5C, SEPTIN11, EIF4G1, IGF2, PSMD1, MXRA8,
ZFP36L1, HSPD1, H2AC20, PABPC4, GPX1, GRINA, PHACTR4, NCKAP1, LGALS1, SELENON, IFITM3, ATXN2, PDLIM7, NOMO1, TPM4, UCK2, SPCS3, HSPA8, EEF1G, CMAS, P3H3, CAPRIN1, JPT1, PGP, PRC1,
MAGED2, B2M, CCND1, RPL12, NREP, RUSC2, TUBB6, WDR1, ADNP, FEZ1, KDM1A, ARMCX2, THY1, RPL18, HMGN2, UBA6, FEZ2, SCARF2, RNPEPL1, EMP1, RPS2, COL5A1, RYK, PDPN, AXL,
H2AC7, VKORC1, ANXA3, HNRNPH1, PFN1, SHC1, MT-CYB, MMP2, H2AC12, HNRNPL, HMGN3, EIF4H, LRRC41, MMP14, DLG5, PABPN1, KRTCAP2, LDHA, VCP, GDE1, UBA52, FKBP11, ITGA11, TIMP2, VCL,
SGK1, PCBP1, NUDT4, IVNS1ABP, HSPA9, GPC1, PGS1, BSCL2, MDM2, WWC2, ITM2B, CSNK1E, CCND2, COL16A1, ACTN1, CCNG1, FKBP4, NT5DC2, GORASP2, RPL10A, CD81, NDUFA10, ZMAT3, RPS27L, AMOTL1,
XBP1, LMO4, ANXA5, H2AC15, MTCH1, ARPC2, COL1A2, MAGEE1, RPL27A, CKB
